Organism: Mus musculus
Source: Enrichr library RNAseq Automatic GEO Signatures Mouse
Set type: genes differentially expressed between conditions of a GEO RNA-seq study

Up-regulated or higher (250):
Adamts15 Adamts2 Adgrg7 Agtr2 Ahcy Alpl Ank Ankle1 Anln Aoc1 Aoc3 Arg1 Arhgap11a Asf1b Asic2 Aspm Atad2 Rad54l Aunip Aurka Aurkb Bard1 BC030867 Bcar3 Birc5
Bnc2 Brca1 Bub1 Bub1b Cask Casp7 Ccdc34 Ccna2 Ccnb1 Ccnb2 Ccne1 Ccne2 Ccnf Cdc20 Cdc25c Cdca2 Cdca3 Cdca8 Cdk1 Cdkn3 Cdt1 Cenpe Cenpf Cenpk Cenpm
Cenpn Cep55 Cfb Cfi Chaf1a Chtf18 Cip2a Ckap2l Cks1b Clec11a Clspn Cntrob Cobll1 Col1a1 Col1a2 Col4a1 Col6a3 Ctxn1 Cyp21a1 Dbf4 Depdc1a Deptor Dhfr Dlgap5 Dna2
Dnmt1 Dock4 Dr1 Dysf E2f2 E2f8 Ece1 Ect2 Egln3 Eln Eme1 Epcam Ercc6l Esco2 Espl1 Exo1 Ezh2 Fanca Fancd2 Fanci Fcgbp Fen1 Flrt1 Foxm1 Foxo1
Fzd5 Gas1 Gjb2 Gm10443 Gm21596 Gmnn Gtse1 Gvin1 Gvin2 H2ax H4c18 Hcfc1 HIST1H2AP Hk2 Hmgb2 Hmgb3 Hmgn5 Hmmr Hspg2 Igf1 Incenp Insyn2a Iqgap3 Itgam Itgav
Kif11 Kif14 Kif15 Kif18b Kif20a Kif20b Kif22 Kif23 Kif2c Kif4 Kifc1 Knl1 Knstrn Kntc1 Kpna2 Lamc1 Lamc3 Lcn2 Ldoc1 Lgr6 Lig1 Lmnb1 Lrr1 Lvrn Ly6f
Ly75 Mad2l1 Man2a1 Mastl Mcm10 Melk Mki67 Mns1 Mtss2 Muc20 Muc4 Mybl2 Naip1 Ncapd2 Ncapg2 Ncaph Ndc80 Nek2 Nfia Nfib Nsd2 Nuf2 Nusap1 Oxct1 Oxtr
Pask Pbk Pclaf Pglyrp1 Phf6 Pif1 Pigr Pimreg Plk1 Pole Prc1 Prelp Prom1 Prss23 Prune2 Ptgfrn Qsox1 Rab6b Racgap1 Rad18 Rad21 Rad51ap1 Rangap1 Rbp1 Rcc2
Rrm1 Rrm2 Sack1d Sgo2a Shcbp1 Ska1 Ska3 Slc16a1 Slc39a8 Slc4a4 Slc60a1 Slfn9 Smc2 Smc4 Smpd1 Smpd3 Sox7 Spag5 Spc24 Spc25 Spdl1 Sprr2f Steap1 Steap2 Stil
Stmn1 Syt4 Tacc3 Tead1 Ticrr Tk1 Tmpo Tmprss11a Tmprss11e Tnfaip8l1 Top2a Tpbgl Tpx2 Trim45 Trim59 Trip13 Troap Tspan8 Ttk Tubb5 Ube2c Uhrf1 Ulbp1 Rad51 Zcwpw1

Down-regulated or lower (250):
Kcnh1, Sfi1, Tincr, Cd44, Hsd11b1, Cnn3, Fbxl13, Enpp2, Mtcp1, Igsf10, Sfrp4, Thbs3, Gstt1, Vegfa, Metap1d, Ndp, Slc6a2, Sfrp2, Klra7, Cbx7, 4930518I15Rik, Rgs22, Zkscan3, Plxna3, Svep1,
Fst, Zfr2, Tcta, Gstm5, Fxyd1, Coq8a, Rbp4, Pusl1, Rad52, Cables2, Ankzf1, Tppp3, Prpf39, Yju2b, AW549877, Tmem198b, Tcea2, Cd302, Surf2, Tmem204, Cers2, Clk2, Lama2, Myo19, Bcl7a,
Ttc14, Slc22a17, Tppp, Rxfp1, Ptch2, Per3, C87436, Efnb3, Ly6c1, Tle2, Fasl, Hgf, Khk, Pnisr, Mmp2, Mfap5, Lsamp, Map1lc3a, Wif1, Coch, Tnfaip6, Pappa, Pex5l, Ankrd39, Rab34,
Ctsw, Mroh7, Cd2, Gna14, Maob, Zeb2, Ccl11, Tnip2, Ndor1, Dalrd3, Scara5, Eda2r, Amy1, Rpl36a, Bbs2, Lonrf2, Ccnl2, Ca8, Csf2ra, Rps27, Edn3, Ercc5, Cnot10, Stmnd1, Greb1l,
Arhgap40, P4htm, Clk1, Acrbp, Scara3, Gm21092, AA986860, Cxcl15, Akap8l, Entpd3, Gzmc, Aff2, Retnla, Slc2a4rg-ps, Tubb4a, Dtd1, Gsta2, Jam3, Nid1, Cxcl10, Pltp, Ildr1, Inmt, Echdc2, Trdc,
Igfbp4, Rev3l, Tsc22d3, Zgpat, Aox1, Ackr4, C1ql2, Gli1, Msc, Prrg1, Sspo, Ints6l, Apcdd1, Lrrc36, Grem2, Wnt11, Epb41l3, Fmo1, Dennd6b, Tubgcp3, Zfp7, Ebf4, Anxa9, Prtg, Mocs2,
Ppox, Ermard, Nr1h3, Rgl2, Chrac1, Prdm5, Bloc1s2-ps, Ptprz1, Vit, Scube1, H2-Aa, Appl2, Nkd2, 2610005L07Rik, Mdn1, Supt20, Zscan18, H2-Eb1, Cped1, Ddb2, A2m, Hepacam2, Zscan26, Matn2, LHFP,
Srgn, 2410002F23Rik, Pkdrej, Pros1, Gdf10, Apod, Twist2, Fam120b, Fabp3, Krt80, Ogt, Akr1b8, Arhgap4, Fstl3, Cyp4f13, Rpl39-ps1, Gstm1, Slc6a13, Map2, Rarres2, Lrrc17, Gprasp2, Hoxa11, Tspan11, Dimt1,
Fau, Erbb4, Pla2g10, Klhl41, Sp7, Bmerb1, Ocel1, Adam8, Cd83, Dkk3, Tia1, Sned1, Slc29a1, Gm2897, Abcc5, Ptges3-ps, Czib, Slc25a36, Bpifb5, Atat1, Cys1, Ankrd16, Arglu1, Ddx47, Dynlt1c,
Tmod2, Ctf2, Acp2, Dhx33, Gprasp1, Ldhb, Rgs11, Clk4, Stard9, Mettl25b, Ntn4, Mme, Cyp2f2, Iqsec3, Mapk8ip3, Zmym6, Pi16, Igfbp7, Dcn, Crtam, Gdi1, Slfn3, Per2, Mamdc2, Tmem132c

Set: Developmentally Abnormal Trigger Er GSE47019 1
Study: GSE47019
